# CRCGN010_HEPG2_24H:G12

Organism: Homo sapiens
Source: Harmonizome dataset Carcinogenome Chemical Perturbation Carcinogenicity Signatures
Set type: small molecule perturbation
Association: gene-small molecule perturbation associations by differential expression of gene following small molecule perturbation
Measurement: gene expression by L1000 assay

phenyl-b-naphthylamine 1.24 um perturbation at 24 h in HEPG2 (Carcinogenome)

Increased expression (32):
- ABCC5 (ATP binding cassette subfamily C member 5)
- CHMP6 (charged multivesicular body protein 6)
- CXCL2 (C-X-C motif chemokine ligand 2)
- LOC122526780 (uncharacterized LOC122526780)
- NR1H2 (nuclear receptor subfamily 1 group H member 2)
- UBQLN2 (ubiquilin 2)
- SQOR (sulfide quinone oxidoreductase)
- DENND2D (DENN domain containing 2D)
- SYNE2 (spectrin repeat containing nuclear envelope protein 2)
- PPARG (peroxisome proliferator activated receptor gamma)
- STK10 (serine/threonine kinase 10)
- NUDT9 (nudix hydrolase 9)
- BZW2 (basic leucine zipper and W2 domains 2)
- TEX10 (testis expressed 10)
- SFTPB (surfactant protein B)
- BPHL (biphenyl hydrolase like)
- NOSIP (nitric oxide synthase interacting protein)
- PPP1R13B (protein phosphatase 1 regulatory subunit 13B)
- TIAM1 (TIAM Rac1 associated GEF 1)
- RRAGA (Ras related GTP binding A)
- AP2M1 (adaptor related protein complex 2 subunit mu 1)
- SNCA (synuclein alpha)
- HBA1 (hemoglobin subunit alpha 1)
- ZFYVE21 (zinc finger FYVE-type containing 21)
- ADAM10 (ADAM metallopeptidase domain 10)
- HERC6 (HECT and RLD domain containing E3 ubiquitin protein ligase family member 6)
- TMEM51 (transmembrane protein 51)
- E2F2 (E2F transcription factor 2)
- KRT13 (keratin 13)
- INPP5A (inositol polyphosphate-5-phosphatase A)
- TLK2 (tousled like kinase 2)
- ANKS1A (ankyrin repeat and sterile alpha motif domain containing 1A)

Decreased expression (27):
- LDHD (lactate dehydrogenase D)
- CCDC86 (coiled-coil domain containing 86)
- PECR (peroxisomal trans-2-enoyl-CoA reductase)
- PCNA (proliferating cell nuclear antigen)
- SLC5A6 (solute carrier family 5 member 6)
- IARS2 (isoleucyl-tRNA synthetase 2, mitochondrial)
- CCNB1 (cyclin B1)
- MRPS2 (mitochondrial ribosomal protein S2)
- ZNF586 (zinc finger protein 586)
- OXA1L (OXA1L mitochondrial inner membrane insertase)
- ADI1 (acireductone dioxygenase 1)
- SLC7A5 (solute carrier family 7 member 5)
- CCNB2 (cyclin B2)
- TLCD3A (TLC domain containing 3A)
- NT5DC2 (5'-nucleotidase domain containing 2)
- LAP3 (leucine aminopeptidase 3)
- VDAC1 (voltage dependent anion channel 1)
- LGMN (legumain)
- TXNDC9 (thioredoxin domain containing 9)
- MRPS16 (mitochondrial ribosomal protein S16)
- WASHC4 (WASH complex subunit 4)
- HMGCS1 (3-hydroxy-3-methylglutaryl-CoA synthase 1)
- CNDP2 (carnosine dipeptidase 2)
- SLC35F2 (solute carrier family 35 member F2)
- MUC13 (mucin 13, cell surface associated)
- TM4SF20 (transmembrane 4 L six family member 20)
- TMC5 (transmembrane channel like 5)
